# PABIR2

Organism: Homo sapiens
Source: CM4AI KOLF21J CRISPRi Gene Perturbation Atlas, Harmonizome

Up-regulated genes (272):
ABCA8, ABCB1, ABCC3, ABTB2, ACKR1, ACOT1, ADAMTSL5, AGBL4, AKAP14, AKR1C2, ALX1, ANGPTL3, ANGPTL8, ANKS3, AOC1, APOBEC1, AQP1, ARPP19, ARSH, ASCL2, ASCL5, ASTL, ATP13A5, ATP1B4, B4GALNT2,
BHLHA9, BRICD5, C11orf16, C12orf60, C1orf105, C1orf35, C1QTNF6, C1QTNF9B, C5AR2, CABCOCO1, CABP7, CACNG1, CALHM1, CBLIF, CCNB1, CCNG2, CD226, CD5, CD8A, CDK11A, CDSN, CERKL, CFAP206, CHAT, CHRD,
CIMAP1D, CIMAP3, CLDN34, CLDN9, CLEC18C, CLEC3A, CLEC5A, CNIH4, COX8C, CPB2, CPLX1, CPLX3, CREBL2, CRX, CSAG1, CSAG2, CSAG3, CSF2RB, CYP4F12, CYTH4, DDX43, DEFB108B, DEFB135, DEPP1, DLX6,
DRC7, DYNAP, ECT2L, EFCAB9, ENPP6, ERH, ERICH6B, ETV3L, ETV5, EXOC7, F10, FAM177B, FGF18, FGF6, FGF7, FMOD, FNDC1, FOXC1, FPR1, GAGE2A, GATA2, GBA3, GHR, GIPC1, GIPC3,
GJC2, GP1BB, GPAA1, GRAP, GREP1, GRIN3B, H3-7, HBZ, HCST, HLA-DQA1, HLCS, HPD, HTR3B, IKZF3, IL17B, IL23R, IZUMO3, JPH4, KAZALD1, KCNJ15, KIAA0930, KLHL18, KNG1, KRT17, LGSN,
LIPC, LIPM, LOC124900192, LONRF2, LRG1, LRRC3C, LRRD1, LRRK2, LRRN4, LYZ, MAGEA9B, MAS1, MCCC2, MCRIP2, MEIOSIN, MIIP, MMP11, MMP20, MPHOSPH9, MYCBPAP, MYH15, MYPN, NCF1, NCKAP5L, NIPSNAP3B,
NLRP2, NOTUM, NPHS2, NPIPB7, NR1H4, NR2F2, NXNL1, NXPE4, NYX, OIT3, OR2A2, OR6B3, OR7C1, OXER1, PCDHA7, PCDHB12, PCDHB6, PCDHGA4, PCDHGB2, PCGF3, PCNA, PCP4L1, PENK, PIK3R6, PITX3,
PKP1, PNMA8B, PODN, POU1F1, POU3F3, PRR20G, PRR29, PRR35, PRSS55, PSAPL1, PSMD2, PSORS1C1, PTCHD3, PTGER1, PTGER2, PVRIG, RAB6C, RBBP8NL, RBX1, RERGL, RGS4, RHOV, RNF112, RNF222, RNF228,
RNF39, ROPN1B, RPEL1, RPL39, SAMD7, SAP25, SCGB3A2, SCRT2, SERPINA12, SH2D6, SHISA3, SIDT1, SIM2, SIX3, SLAIN2, SLBP, SLC17A3, SLC22A13, SLC22A14, SLC35D3, SLC39A8, SLC52A1, SLITRK1, SLURP2, SMIM17,
SMIM38, SPACA5, SPATA3, SPEF1, ST6GALNAC5, STK38, SUCLG2, SUN3, SYAP1, SYCP2, TAF5L, TAS2R13, TBC1D3L, TEX12, TF, TGM6, THAP12, TIGIT, TMEM145, TMEM151A, TMEM176A, TMEM229A, TMEM40, TMEM52B, TMEM86B,
TMIGD3, TPTE, TRPM2, TRPM8, TRPV6, TSSK4, TUBB8, TWNK, USE1, UXT, VPS4A, VSIG10L, VSX2, VXN, WDFY4, WDR64, WT1, XCL1, ZNF260, ZNF320, ZNF45, ZNF556
